CPC006 MDST8 6H-inhibitor bec hydrochloride-80.0
Homo sapiens, Enrichr library LINCS L1000 Chem Pert

Set type: genes differentially expressed after treatment with a drug or compound
Resource: https://clue.io/

Up-regulated or higher (86):
FOXM1 EIF5B HADHA ERBIN APBA1 DLEC1 HTR3A CACNA1I FUBP1 APMAP HADHB ACTG1 TAF1D H2BC8 CIB2 CACNB1 NOL3 CASP6 IGFBP1 ATP2C1 CAPN10 BCR SLC25A4 EP300 ACVRL1
GPLD1 IDE ATP13A3 NPAS2 DDX52 ETF1 AFF1 DSCR4 ADCY1 HHEX NR4A3 BIN3 PRB1 DICER1 PTPRA ANK2 ALDOC PDE6G EPOR ZNF132 CCNF DRD1 ITGA2B ACSL1 CYP51A1
CYP2A7 BIRC2 TERF2IP KCNK1 CTNNA1 CDH6 PGM1 IDH3A MTERF3 DMWD ITGB5 IFT122 QTGAL DHRS2 P2RY14 DHRS12 ATP13A1 GNAI3 CASP10 RRN3 ACVR1 AGK NTRK2 EHD1 C5
NPM1 CDT1 ARFGAP1 KCNH6 PLA2G15 RASGRF1 CEP57 IL13RA1 NPR2 APBB2 CLN3

Down-regulated or lower (50):
- CASP10 (caspase 10)
- GGT1 (gamma-glutamyltransferase 1)
- HNRNPH2 (heterogeneous nuclear ribonucleoprotein H2)
- DNAH3 (dynein axonemal heavy chain 3)
- ASIC2 (acid sensing ion channel subunit 2)
- KCNMA1 (potassium calcium-activated channel subfamily M alpha 1)
- ZNF821 (zinc finger protein 821)
- GTSE1 (G2 and S-phase expressed 1)
- ATG9A (autophagy related 9A)
- POU4F3 (POU class 4 homeobox 3)
- CCHCR1 (coiled-coil alpha-helical rod protein 1)
- ARIH2 (ariadne RBR E3 ubiquitin protein ligase 2)
- KRT5 (keratin 5)
- HEBP1 (heme binding protein 1)
- ZNF862 (zinc finger protein 862)
- ZNF83 (zinc finger protein 83)
- NRP2 (neuropilin 2)
- HEMK1 (HemK methyltransferase 1, mitochondrial release factors N(5)-glutamine)
- GOSR1 (golgi SNAP receptor complex member 1)
- PNKP (polynucleotide kinase 3'-phosphatase)
- TRPM3 (transient receptor potential cation channel subfamily M member 3)
- TXNRD1 (thioredoxin reductase 1)
- ATOX1 (antioxidant 1 copper chaperone)
- CPPED1 (calcineurin like phosphoesterase domain containing 1)
- CDC40 (cell division cycle 40)
- GPR65 (G protein-coupled receptor 65)
- APOE (apolipoprotein E)
- DNAI2 (dynein axonemal intermediate chain 2)
- STXBP2 (syntaxin binding protein 2)
- ARHGAP26 (Rho GTPase activating protein 26)
- NALF2 (NALCN channel auxiliary factor 2)
- PPP1R7 (protein phosphatase 1 regulatory subunit 7)
- PI3 (peptidase inhibitor 3)
- ATRAID (all-trans retinoic acid induced differentiation factor)
- HTATSF1 (HIV-1 Tat specific factor 1)
- DKK3 (dickkopf Wnt signaling pathway inhibitor 3)
- HHLA1 (HHLA1 neighbor of OC90)
- SQOR (sulfide quinone oxidoreductase)
- CREB3L1 (cAMP responsive element binding protein 3 like 1)
- SMYD3 (SET and MYND domain containing 3)
- GPR22 (G protein-coupled receptor 22)
- ASXL2 (ASXL transcriptional regulator 2)
- DUSP4 (dual specificity phosphatase 4)
- ZNF329 (zinc finger protein 329)
- SLC29A1 (solute carrier family 29 member 1 (Augustine blood group))
- CTAG2 (cancer/testis antigen 2)
- PLSCR2 (phospholipid scramblase 2)
- GRIN1 (glutamate ionotropic receptor NMDA type subunit 1)
- FPGS (folylpolyglutamate synthase)
- ATP2B2 (ATPase plasma membrane Ca2+ transporting 2)
